Perturbed factor: EZH2 (DataSet_03_329)
Species: Homo sapiens
Database: KnockTF
Method: differential expression after knockdown or knockout of a transcription factor or cofactor; direction is not given

Most changed genes, in the source's order (500):
EZH2, NUF2, TTK, CDC20, PBK, ANLN, RRM2, NDC80, SPC25, DLGAP5, SHCBP1, CEP55, CCNA2, CCNB1, KIF14, KIF20A, TACC3, NEK2, KIF4A, PRC1, CENPK, MAD2L1, MND1, CDK1, NCAPG,
TPX2, BUB1B, CENPW, NUSAP1, NMU, KIF11, UBE2S, NME1, PTTG1, RACGAP1, RAD51AP1, HMMR, MCM3, KIF2C, CENPH, DEPDC1, PSRC1, SPAG5, DIO1, UBE2C, SACK1D, E2F8, CDCA3, CENPE, OR51E1,
TOP2A, PLEKHH1, KRTAP3-3, CKS2, DEPDC1B, RNASEH2A, VRK1, ABCG2, CDKN3, ZWILCH, BIRC5, FANCI, MELK, CDC6, PLK1, ASPM, RRM1, CCNE2, NCAPG2, KIF15, HJURP, WSB2, NCAPH, MCM7, CDCA8,
FOXM1, APOBEC3B, NUDT1, GINS1, KNTC1, TRIP13, CDCA2, SMC2, DTL, MCM2, DBF4, ZWINT, CKS1B, KPNA2, FEN1, ATAD2, CDCA5, GAS2L3, COL5A2, OIP5, H2AZ1, DHFR, DCK, RFC5, ARHGAP11A,
TMC4, PCNA, MCM10, ASF1B, KRT20, HAUS1, G2E3, ZNF367, CKAP2L, IER5, MCM5, SERP1, ESPL1, BRCA1, LAMP2, CBX1, FTO, RFC4, IMMP1L, KIF18A, CENPM, FIRRM, NCAPD2, ADRA2A, ARHGAP18,
PMAIP1, AURKB, LDHA, TXNIP, GGH, TK1, CDC25C, AURKA, ANP32E, CDC45, FIGNL1, PTTG3P, RAD51C, RPA3, CFAP20, H1-10, UBE2T, EXO1, TYMS, RAD21, C4orf46, GOLPH3L, SLC7A11, CHEK1, SNX10,
WDHD1, ATF1, ORC1, CENPF, H1-0, BRCA2, DEK, STIL, LAMC1, MNS1, DYNC2I2, RFC2, TMCO1, TDG, DDX18, MOV10, SLURP1, HMGB2, BAMBI, CNOT6, GMNN, BTN3A3, GLOD4, NEMP1, LYPLA1,
ERCC6L, ACP3, TIPIN, CDC7, CDC25A, MCM4, POLE2, NEDD1, ARL6IP1, CDCA7L, RFWD3, UHRF1, MTFP1, CENPA, E2F7, HELLS, TCF19, NUP35, BRIX1, NEDD8, ODC1, MDC1, ECT2, DNA2, RSPH1,
CKLF, FBXO5, TMPO, HMGB3P1, EMB, GTSE1, FAM111B, LRRTM1, ENO2, GPC6, ID1, ORC6, SMC4, KIFC1, ACYP1, RFC3, KIF22, DLAT, CCNG1, CYP39A1, BMP2, PFKFB3, HAUS3, ARHGEF26, TUBG1,
RECQL4, CDC25B, PIGR, WASF1, PPP1R14C, NEIL3, YEATS4, PRIM2, PLK4, IFIT1, PSMC6, CYP4F11, GALC, CETN3, API5, COLEC12, CCDC78, DDHD2, PLA2G2A, COL9A3, PA2G4, ARL4A, CDCA4, MALL, NCAPD3,
OSBPL11, GTF2H2B, MLLT11, ID2, CPOX, BCL9, NRG3, BUB1, RRAGA, ZMYM1, CENPL, MYBL2, RAD54B, ELOVL7, ILF2, SMC3, PAGE1, SKA2, RLN1, PDIK1L, MAPKAPK5, RANGAP1, BNIP2, HS6ST2, SNRPA1,
HRAS, PHF5A, TMEM87B, C2orf69, LOC730101, SACS, SASS6, SESN1, EXOSC8, BNIP3, ZNF165, PTH, CSTA, NUP85, CMPK2, RNF166, TROAP, DSN1, HAUS6, HMGB3, CKAP5, TAGLN2, BORCS7, MEST, PHGDH,
GZMH, BIK, NUP155, HMGN1, NDRG1, KIF20B, SLC29A1, ATP6V1G2, PIR, ACOT7, GAPDHS, NUP62CL, WDFY1, PSMC3, OGFRL1, TSTD1, BRIP1, PMEPA1, SPATA20, KBTBD2, POFUT4, USP1, DAZAP1, MMD, MKI67,
P3H3, BMX, SLC3A2, SKA3, IRX3, DLEU1, HACD2, FANCG, H2AX, VDAC3, ARL6, TMEM38B, PBX3, CEP78, ACTL6A, CTDSPL2, MZT1, POC1A, CTNNA2, MANEA, ANXA9, PRR11, DDX11, RPS27L, RSRC1,
MRPS7, AADAC, KIF23, SLC9A6, ZCCHC24, GPSM2, DIAPH3, CD274, ZBTB20, CCDC28A, VAV3, BCL2L12, SNRPA, SNRPB, PRPF4, TMOD3, SSRP1, XRCC3, CST1, SRXN1, MLEC, NUP107, PBLD, C5orf34, PARP2,
TTC19, ARFGEF3, REPS2, TIMM10, TOMM5, SUV39H2, TMX1, RCAN2, BOK, FBL, NEIL2, PCYOX1, TACR2, HK2, ZMAT2, LRRN1, LPCAT3, DNMT1, FN3KRP, MYBL1, THUMPD1, UQCC3, DNAAF5, GOLGA7, NKX3-1,
ZBTB2, DYNLT3, CEP76, LEPROTL1, TGM3, CRK, TMEM64, NINL, FAM20B, HAUS8, KLHL7, MYNN, PRELID1, PSIP1, SLC38A6, TMEM192, PSAT1, PNP, HMGB1, DTX3L, A1BG-AS1, PRR9, TOPBP1, RAMP1, PPIH,
TUBA1B, ACAT2, BRMS1L, NUDCD1, NIBAN1, RAD54L, ANXA2P3, HNRNPAB, FYCO1, SOAT1, TMEM106B, SUCLG2, AZIN1, INCENP, NASP, USP9Y, PSME4, CREB3L4, CSE1L, NIF3L1, ORAI3, LDHD, CYP4F22, ZNF700, STON1,
HPN, SHC2, ASAH2B, EPS8, CDT1, SERPINA4, NLK, EDEM3, LMX1A, LY96, LBR, PTTG1IP, NUDT15, CBX5, MLNR, COLCA1, WDR53, ITGB3BP, DHRS2, ULBP2, MTHFD2, CNGA1, UBE2K, GLUD1, STEAP2,
LIPI, NAPG, NUDT21, MAD2L2, APOLD1, AOC3, UBE2E3, RCC1, BLM, PRR15, NIPAL2, PSMD12, PRUNE2, KCNN2, PGR, TUBA1C, LYAR, TIMP1, LOC100129917, SUPT16H, PRIM1, MRPL13, FAM8A1, TOPORS, AFG2A
